Gene list: CPC015 MCF7 6H-nu7026-10.0
Species: Homo sapiens
Database: Enrichr library LINCS L1000 Chem Pert
Set type: genes differentially expressed after treatment with a drug or compound
Resource: https://clue.io/

Up-regulated or higher (20):
KAZALD1, HDC, AKAP13, NPRL3, BIN3-IT1, FUBP1, BCL11A, DNTTIP2, ADAM17, COIL, CD63, PAGR1, RAD50, ANP32A, ADRA1A, COL19A1, CCND2, CENPN, ZNF821, KRIT1

Down-regulated or lower (11):
HLTF, ATP2B2, CHD7, BTD, DYNC2LI1, ADCY2, HOXB8, NPR2, RRP1B, ASF1A, CMAS
